Screen: Tumor cell response to immune checkpoint blockade in primary melanoma cell line, TIL (Tumor Infiltrating Lymphocyte) co-culture 2 Ratio of effector cells/target cells
Species: Homo sapiens
Database: BioGRID ORCS
Description: Hit genes are those whose KO results in increased proliferation in the presence of co-cultured T-cells. Perturbation of the gene confers immune evasion.
Cells: primary melanoma cell line (Melanoma Cell Line)
Setup: T cell exposure, 17 Days, TIL (Tumor Infiltrating Lymphocyte) co-culture 2 Ratio of effector cells/target cells
Phenotype: cell proliferation
Library: ICR (Immune Checkpoint Inhibitor) Targeted Library (CRISPRn, knockout, Cas9)
Format: Pool, positive selection
Genes scored: 248
Analysis: MaGeCK
Hit criterion: Score.2 (p-Value) < 0.05
Study: Frangieh CJ (2021), PMID 33649592

Hits (18):
- STAT1 (signal transducer and activator of transcription 1): MaGeCK Score 5.05e-08
- IFNGR1 (interferon gamma receptor 1): MaGeCK Score 5.03e-06
- JAK1 (Janus kinase 1): MaGeCK Score 1.25e-05
- IFNGR2 (interferon gamma receptor 2): MaGeCK Score 3.05e-05
- JAK2 (Janus kinase 2): MaGeCK Score 0.000245
- RPSA (ribosomal protein SA): MaGeCK Score 0.00101
- B2M (beta-2-microglobulin): MaGeCK Score 0.00452
- LINC00518 (long independently transcribed non-coding RNA 518): MaGeCK Score 0.00581
- CD58 (CD58 molecule): MaGeCK Score 0.00607
- CD274 (CD274 molecule): MaGeCK Score 0.0114
- PSMA7 (proteasome 20S subunit alpha 7): MaGeCK Score 0.015
- SNRPE (small nuclear ribonucleoprotein polypeptide E): MaGeCK Score 0.0182
- HLA-A (major histocompatibility complex, class I, A): MaGeCK Score 0.0184
- FGFR1 (fibroblast growth factor receptor 1): MaGeCK Score 0.0201
- CD59 (CD59 molecule (CD59 blood group)): MaGeCK Score 0.021
- RB1 (RB transcriptional corepressor 1): MaGeCK Score 0.023
- CDK6 (cyclin dependent kinase 6): MaGeCK Score 0.0231
- EMP1 (epithelial membrane protein 1): MaGeCK Score 0.0254
